# MSGN1 OE MOUSE GSE29848 CREEDSID GENE 1631 UP

Organism: Mus musculus (genes given as human orthologs)
Source: ChEA3 benchmark signatures
Content: genes that go up after a single transcription factor is knocked out, knocked down or overexpressed (GEO study)

Genes (233):
ABRACL ACAT2 ACKR3 ACTB AMER3 AMOT APCDD1 APLNR ARL3 ASB4 ASNS ATF4 ATP5MK BAG1 BAMBI BASP1 BMP2 BMP4 BMPER CAPN2 CCND2 CCNG1 CD81 CDH11 CDH2
CDKN1A CDKN1C CHAC1 CITED2 CNIH1 CNN2 COL4A1 COMMD3 COX4I1 CRABP1 CTH CXCR4 CYB5A CYCS CYP26A1 CYP51A1 DHCR7 DLC1 DLL3 DOCK11 DPYSL2 DSP DUSP9 EEF1B2 EI24
EIF1 EIF4EBP1 EMC2 ETV2 EVX1 F2R FAU FBN2 FDPS FN1 FOXH1 FSCN1 FSTL1 FTH1 FYRD1 GALNT1 GARS1 GAS1 GDI2 GLRX5 GPC3 GREB1L GSTM5 H19 HACD1
HARS1 HAS2 HAX1 HMGA2 HMGCS1 HPRT1 HSPE1 IARS1 ID1 ID2 ID3 IFITM1 IFITM3 IGF2 IGFBP3 IGFBP4 INSIG1 KDELR2 KDR KLHL6 KRT8 LAPTM4B LARS1 LBR LEF1
LEFTY2 LGALS1 LHFPL6 LRRC58 MACROH2A1 MAGED1 MAGOH MAN1C1 MARS1 MESP1 MEST METTL9 MEX3B MIXL1 MOGAT2 MRFAP1 MRPS33 MSN MSX1 MSX2 MTHFD2 MYADM MYC MYL12A MYL7
NARS1 NDUFA1 NDUFA13 NDUFB11 NME1 NME2 NPC2 NRP1 NUDCD2 P4HB PBK PBX3 PDCD5 PDLIM4 PEG3 PGD PHC2 PHGDH PHLDA1 PHLDA2 PHLDB2 PITX2 PMP22 POGLUT2 PPIB
PPIC PRDM6 PRKD1 PRTG PSAT1 PSPH PTK7 PWWP3B RBMS1 RBP1 RCN2 RDX RFTN1 RPL11 RPL13 RPL13A RPL14 RPL17 RPL18A RPL19 RPL23 RPL23A RPL26 RPL28 RPL3
RPL32 RPL34 RPL36A RPL7 RPL7A RPL8 RPLP0 RPLP1 RPLP2 RPS11 RPS14 RPS15 RPS19 RPS2 RPS23 RPS24 RPS26 RPS27L RPS29 RPS5 RPS6KA6 RPSA RRM2 S100A10 S100A11
SAP30L SARS1 SERF2 SERPINH1 SFXN1 SLC25A4 SLC38A4 SLC3A2 SLC6A6 SLC7A5 SMAD1 SMAD6 SNHG8 SNRNP25 SPARC SQLE SRSF9 STARD8 TAGLN TAX1BP3 TCEAL8 TMEM88 TMSB10 TMSB4X TPM4
TUBA1B TUBB6 UBA52 UGDH VEGFC VIM VLDLR WLS
